Organism: Homo sapiens
Source: Enrichr library LINCS L1000 Chem Pert
Set type: genes differentially expressed after treatment with a drug or compound
Resource: https://clue.io/

Up-regulated or higher (89):
LRP10, AOC1, LPCAT1, MARCKSL1, RNASET2, GPNMB, WFDC2, FOXO4, TUBA1A, IGL, VGLL4, UCP2, CD9, RNASE1, NPC2, ERBB2, KRT19, HPGD, XAF1, SOX4, MLPH, GSN, CEACAM6, ABCC3, DUSP10,
EDN1, PDGFD, CXCR4, CDH11, LDOC1, AGR2, HOOK2, SPINT2, ISG15, BST2, NUPR1, SQSTM1, INAVA, PRSS2, IGHD, MVP, ANKRD36B, PDZK1IP1, PLPP3, WDTC1, PXDN, KRT7, SERPINB1, TCN1, SELENOP,
SCP2, CELF2, IFI44L, LCN2, ALOX5AP, IFITM2, LXN, GALNT6, RNASE4, ERBB3, RAP1GAP, TSPAN13, CYBA, ALDH2, ADGRG6, EFNB2, DBT, ECHDC2, ATP9A, TFF1, C2CD5, VIM, NPIPB3, HOXA5, FCGBP,
SH3BGRL, SLPI, IDS, IFI6, ANXA4, CAPG, RAB4A, IFI27, SLC75A1, ADD3, MBOAT7, HNMT, ADAMTS1, IGKC

Down-regulated or lower (36):
- APOBEC3B (apolipoprotein B mRNA editing enzyme catalytic subunit 3B)
- CSRP2 (cysteine and glycine rich protein 2)
- BCAT1 (branched chain amino acid transaminase 1)
- NELL2 (neural EGFL like 2)
- CCDC86 (coiled-coil domain containing 86)
- KIF20A (kinesin family member 20A)
- IPO13 (importin 13)
- TFRC (transferrin receptor)
- HDGFL3 (HDGF like 3)
- SORD (sorbitol dehydrogenase)
- TMEM158 (transmembrane protein 158)
- PFN2 (profilin 2)
- RFC3 (replication factor C subunit 3)
- IGF2BP3 (insulin like growth factor 2 mRNA binding protein 3)
- CCNA2 (cyclin A2)
- CDC6 (cell division cycle 6)
- PBK (PDZ binding kinase)
- KRT23 (keratin 23)
- NIBAN1 (niban apoptosis regulator 1)
- CALB1 (calbindin 1)
- CDC20 (cell division cycle 20)
- GINS2 (GINS complex subunit 2)
- PLK1 (polo like kinase 1)
- SCD (stearoyl-CoA desaturase)
- PPBP (pro-platelet basic protein)
- RAD23B (RAD23 nucleotide excision repair protein B)
- EXOSC4 (exosome component 4)
- ALB (albumin)
- KNG1 (kininogen 1)
- BIRC5 (baculoviral IAP repeat containing 5)
- ADM (adrenomedullin)
- SH3TC1 (SH3 domain and tetratricopeptide repeats 1)
- SLC29A1 (solute carrier family 29 member 1 (Augustine blood group))
- TWF1 (twinfilin actin binding protein 1)
- PDLIM1 (PDZ and LIM domain 1)
- EXO1 (exonuclease 1)

Gene set: LJP007 HT29 24H-A66-10
